Organism: Homo sapiens
Source: Enrichr library RummaGEO DrugPerturbations 2025
Set type: genes differentially expressed after treatment with a drug or compound
Resource: https://rummageo.com/

Up-regulated or higher (1306):
NPHP3, STK33, GHR, MITF, SOS2, TSLIG2, AK9, MCFD2, SAMD15, SPEF2, FAM8A1, NYAP2, BRIP1, TMEM123, MNX1, C5, BTBD8, SERTAD4, SVOP, CDH18, PCDH9, ZNF124, ENC1, POU4F2, ABCD3,
HOXB8, CACNG4, GAS2, NAIP, REEP1, TRMT9B, PRDM1, ODF2, ARHGAP28, ANKMY2, KCTD7, FMN2, SLC25A27, SIL1, THAP2, PDZRN3, COL2A1, CADM1, LSM11, ARMC2, LYST, PKNOX2, RHOBTB3, RXRG, MTURN,
ATOH8, LEKR1, CELF6, KANK4, PON2, NME5, JHY, CDH10, ERC2, FAABTP, DENND5B, SLC30A10, C9orf153, FER, KCNJ16, FAM228B, CCDC178, PLXNC1, ISX, GABRB1, SNAPC3, FKBP9, TRIM69, UNCX, KDM1B,
AMFR, EPB41L4A, ZFPM2, CEP112, ZNF487, SMPDL3A, SIM1, MEOX1, PHF10, AMOT, NEFM, PDIK1L, SOX6, EDNRA, ELAVL3, DMD, ONECUT1, PRDM4, FAM161B, SNCAIP, MRAS, TKTL1, TTC8, TNFAIP1, ZNF521,
CFAP36, NR3C1, TTLL7, SPATA31H1, CSRNP3, ARNT2, MAP1B, MINDY3, SKAP2, SLC28A3, PLEKHG1, GUCY1A2, LRCH2, PDE8A, BBS12, WDR47, CEP19, CCDC126, BTG3, PEG10, TBC1D19, SMOC2, ABCA12, HABP2, FN1,
PEX11A, UBE2J1, GPC6, TSPAN3, CAPN7, NIPSNAP3B, ALPK1, ZEB1, ALG9, CNTNAP4, CDKL4, LPAR1, STAT4, STMN4, ERBB4, DMXL2, ALX4, CADPS2, TYR, MAGEH1, POLR3GL, ZNF441, FAM107B, ENKUR, IFIT5,
PCGF5, EGLN1, HS2ST1, ATRNL1, KPNA1, SV2C, CA4, NEUROD4, PENK, CPA6, IFI16, LMLN, FRMD4A, ZNF436, FER1L6, CFI, SLCO6A1, MAMLD1, TUSC3, TRIM63, KIF27, DAPL1, HOXD8, PTPRQ, CFAP47,
MATCAP2, SCGB1D1, CLN5, DRGX, NDNF, LYRM2, MXRA7, MPZL2, EPHA6, NOG, CCSER2, GNG2, TIRAP, SLC8A1, CORIN, TMEM231, GLMN, CRPPA, NPHP1, AMY2B, PRKACB, STOX2, INPP4B, HOXA1, PLAGL1,
ZNF546, PCDHA4, NREP, SEPTIN6, SESTD1, CFAP418, MMRN1, PPP3CC, ENOX1, ABAT, FBXW7, JAK2, DSCAM, HFM1, CCDC30, GUCY1B1, FAM110B, TCAF1, ZNG1E, CNTN5, NR2F1, CCDC82, IFT57, NBPF14, HNF1B,
PCDH15, IQCK, PECAM1, NRSN1, STS, C20orf202, HOXD3, ULBP3, NAV3, DMRT3, FZD6, CCDC175, PLK2, TBC1D12, SLC16A14, NPRL3, GFRA1, ISL1, RFX6, HOXC6, ITGA9, FAM13C, TFAP2A, CTSL, DCX,
ATP5F1E, DUSP12, EFCAB7, SYT12, RBFOX1, IL13RA1, TCTN2, FBXO4, RAB36, SLFN11, DMRT2, CDX2, AMPH, DMRTC1B, ZNF148, VEGFD, ARHGAP6, NEDD9, CDH20, AGPAT3, NEXMIF, SCRN3, RNFT1, PDGFRA, PAX8,
ITGA4, OSCP1, ZNF804A, CLCA2, TET2, SLC26A2, SGCZ, FOXP1, NRN1, ARRDC3, RSPO3, HOXD1, FOXJ1, ZMYND10, PROS1, ZKSCAN1, GABPB2, PXMP2, FGF9, ADGRB3, PNMA2, ZNF503, GPATCH11, ZNF70, GALC,
ENPP2, AKT3, PDE4B, OLFM4, HSPA4L, C18orf32, TBC1D9, PIBF1, SLC24A5, IER5L, PRR3, APCDD1, BACH2, FRRS1L, MOK, ZNF862, PLCE1, PRKCE, AMOTL1, B3GNT5, PEX2, CEP41, PWWP3B, BMP5, FBLN7,
MBNL1, FOXC1, MAN1A1, BBS9, IMPG2, PYROXD1, PDE1B, FAM13B, EPHA7, TRAF3, FAM229B, FAM89A, CBX8, PPP1R17, UGT2B7, GADD45A, RPL17-C18orf32, SGCD, TLR1, GRK5, ZC3H12B, ANKRD44, PDE1A, SVIP, FOXD2,
SLC17A6, PRSS58, TTC14, ZNF396, NCALD, DNAI3, CETN2, GPCPD1, SLC12A2, SLC25A16, BAALC, LAMTOR3, ZCCHC12, CFL2, LRRC57, PCDHGB6, FSD1L, TENT5A, ZIC1, WDR31, PTPRD, ANKAR, ANGPT1, LYRM1, SLC44A3,
C1QTNF3, GRIK1, RNF150, ZBTB20, WIF1, HOXA9, PCNX4, OPN5, FAM227A, TMX4, ST6GALNAC2, C11orf16, SULT1C4, SCD5, DENND4A, RNF103, RAB3C, HOXB4, ST8SIA1, DNAAF11, INA, NUCB2, TCEAL7, RAB6C, TTC33,
PRXL2A, GSTA4, SAMTOR, KCTD20, ANKRD1, RERG, ARHGAP9, LYPLAL1, MEOX2, ZNF568, AGTR1, STAM2, CPE, WLS, SDCCAG8, ABCB4, PEDS1, ARL2BP, DDN, CCDC60, MSX2, NBPF1, CCDC171, TWIST1, GNPDA2,
DMRTA2, NEUROG1, ADAMTS9, TPBG, SLC1A4, CALHM4, GOLGA8A, ANTXR1, AKAP6, LIPC, DNAH10, SETBP1, ARMCX3, ATP9A, UEVLD, HCFC2, IFT70A, HAS2, MORC4, SCN3A, ADGRF4, IRAG2, WDR17, ARID5B, STARD13,
TMEM14A, MINAR1, UGT2B4, CBLIF, C6orf89, ZFP2, LCA5, RTL8B, PAG1, LUM, ZEB2, CD69, DACT1, MECOM, GDF10, FRZB, ZNF704, MLLT6, BICC1, XPA, ETFDH, PAX3, DYNLT2B, FOXQ1, ARRDC4,
SPATA7, HOXC8, BCO2, SCAPER, CSTL1, KIF26B, GREM1, QTMAN, SNX14, FZD9, GRIA2, TPTE2, KLHL1, GTF2H5, NAALADL2, PCDH10, TP63, CCDC7, ESM1, COMMD8, ZFP90, TWF1, CLEC2D, PHF20L1, DOK6,
CTHRC1, B4GAT1, PPP1R3E, IFT81, FSIP2, CDH6, CCDC191, SAMD13, C6orf118, TMEM67, SPART, HHAT, TMEM163, KLHL41, WNT2B, TTC23L, INSM1, HCAR2, LRRC55, PDGFD, DPF3, MMP1, PIGH, ARHGAP5, NWD2,
C8orf34, NRG4, AHI1, CLDN11, PTPRM, LEF1, SLC35D1, ASXL1, BCDIN3D, ARPIN-AP3S2, WNT1, RHOU, REV3L, GPX7, NELL1, FKBP7, SOBP, ANKFN1, PPFIA2, ARPP21, RIN2, MBNL2, ABCB11, S100B, CEP63,
SLC8A3, TNFRSF10B, ITPRID2, DKK3, CEP126, SOX1, SH3RF3, CEP57L1, GLRA2, RPS6KA3, WNT5B, ASCL1, ZNF713, PDGFC, TMEM106C, MEF2C, ELOVL2, ARL13B, ZNF197, KLHL8, CD99L2, INPP1, LNPK, SHH, CLK4,
ENDOD1, EVI5, PPEF1, CFAP221, PDE10A, STON1-GTF2A1L, CROT, TMEM144, RSRP1, SPATA18, VXN, ZCCHC18, SERTAD2, ITGA1, WNT8B, NTN4, CRTC3, CIBAR1, STPG2, CLDN18, CYP4Z1, ZNG1C, ZNF706, TMEM176B, NUP62CL,
PM20D2, NKAIN2, WDR19, CDKL3, MYO16, SCN3B, NT5E, FSTL5, RFX3, USP47, KHDRBS2, ZNF25, ANAPC13, S1PR1, TIFA, TCEANC2, LRATD1, ZFHX3, DOCK10, VAMP4, TRIM44, POLK, COMMD3, ITGB1BP1, BTG2,
RNF170, OAF, KRT23, DYNC2LI1, CCDC102B, FANK1, HECA, BKGD, FMN1, MAP3K8, AMN1, MTSS1, NDST4, DISC1, GLB1L, SLC26A9, TTF2, ARHGAP10, OXTR, CDPF1, SCRG1, SPRED2, TMEM116, LAMP5, KAT2B,
HOXC4, NKAIN3, CCDC181, CDK19, ANKRA2, ZHX1, ATP10D, ANKRD36C, CCDC71L, ZBTB26, C6orf58, BCHE, NCR3LG1, TMEM225B, MLH3, POLH, LHX9, SNAP25, TSC22D3, ZNF91, ATOSA, EMX2, ANXA2, ZNF491, GUCY2F,
METAP1, CCDC80, CHURC1, IL17D, PIK3R1, CCDC92, SLC10A7, DIRAS2, KIF3A, CCDC146, COLGALT2, PRL, PACRGL, ARHGAP21, MROH8, SPAG16, LRRK2, OXSM, TMEM62, PSD3, SRRM5, FPGT-TNNI3K, TP53INP1, ZNF800, ZBED2,
SETDB2, LONRF3, ANKRD26, CLHC1, NBPF10, EPM2AIP1, LRRC27, ANKRD36, PPP1R3C, ABCC4, UCMA, ST18, LRRC17, GSTM3, SEZ6L, MNS1, EDAR, CMTR2, FAM167A, STX12, FYTTD1, SGPP2, BBOF1, IAH1, LIG4,
SORCS1, CNRIP1, CRH, ANKRD31, MED31, SLC5A7, DACH1, BNIP3L, CDADC1, AZIN2, NCAM1, COMMD3-BMI1, TMEM100, SOSTDC1, VEGFC, ZNF584, TANK, PLOD2, ITGB6, FCHO2, MXI1, RAD52, TMEM132C, TRIM26, SSTR2,
STARD6, MAP3K13, ALG5, RSPH4A, ZC2HC1C, MTTP, THBS3, LNPEP, BORCS7, UNC5C, SNX18, HOXB2, CCNB3, MVB12B, KLHL5, FBXL13, PHYHIPL, EPS8, MALRD1, SOAT1, WIPF1, GASK1B, KITLG, HMGCLL1, PGCKA1,
UBE2QL1, SPA17, FBXL17, IFIT1, NXPH4, ZIC4, TAS2R10, SLC60A1, GDPD1, PHACTR3, KALRN, SLC6A16, TLCD4, LZIC, NLRP1, EPCIP, GRIN2C, RASGEF1B, MGAT4A, RAB22A, RABL2A, RNASEL, MYOM1, ABCA13, HS6ST3,
FBN2, RTN1, BMP3, TCEA3, PTGR3, EFHC1, SLC44A5, SCNN1D, TMEM119, CCDC198, DUSP4, SLC9B2, DDHD2, GLT8D1, DNAI4, APOLD1, PCDH17, TEKT2, TULP4, APLF, B3GALT2, DIXDC1, IKBIP, MEIS1, DCC,
TMEM117, ATP2B1, STMN2, CEP85L, RBM18, ASIC1, RFTN2, CNTNAP3B, MAML3, EBF4, PDZRN4, SIPA1L2, MSTN, DNAJC27, CLCC1, ERBIN, LZTFL1, RND3, BTG1, TTC13, BACE1, SYNJ1, HEY1, RELL1, CSMD3,
MAN1A2, TCEAL1, CCDC148, AFAP1, DOCK7, NR2F2, HSDL2, ZBTB41, HOXB3, ATP7A, TMEM68, ST6GALNAC5, EFCAB6, HOXB9, SYNE1, CAMK2N1, GATA6, NBPF20, RNF14, BIVM, TRIM67, RALYL, C8orf48, PHOX2B, FNDC3A,
FPGT, YAF2, SRR, LGR5, CYP26B1, METAP2, PARVA, PHLDB2, MAP3K20, NAPB, MSRB3, MAP6, TTC28, EFNB3, SLC30A4, RD3, GJB6, CEP290, ITGB7, IFT70B, H6PD, PYGO1, ANGPT2, ZDHHC21, RAB41,
SLIT3, ADGRL3, ZNF703, GNG11, KIFAP3, RBMS3, ZNF558, TANC2, POGLUT3, HABP4, ZFHX4, BBIP1, MKRN3, ZFP36L1, SPAG9, FAM120B, GNAI1, MBOAT2, B3GLCT, IFI6, KLHDC8B, ZNF214, IFT74, ZNF624, SEL1L,
NKD1, ZNF248, NCOA6, PITX2, LINC02798, UGT2B11, GIMAP8, ZC3H11B, PTF1A, RNASE4, MED23, RB1, SEC22B, SATB2, ST8SIA4, CUBN, DPY19L2, GABRG3, GPD1L, ABCD2, ARSD, CABCOCO1, SEMA3C, IFT88, INSC,
ASCL4, CERKL, ZNF516, CAPN3, NBPF8, POU4F1, DLX5, KCNK2, EBF2, TUT4, ITPRIPL2, PLEKHA6, N4BP2L2, TBX5, MUSTN1, ZFP30, KIAA0408, BMPR1B, NBPF15, NPAS3, VIM, GOLM2, POPDC1, CFAP300, TOGARAM1,
ERP27, MORN2, KERA, CSGALNACT2, UFM1, COG6, PRR18, TFAP2B, NELL2, TBC1D32, NEFL, ANTXR2, ARHGEF38, RNF19A, ST3GAL5, TSHZ1, USP40, MEGF9, SGK3, TLR6, PTX3, DRAM1, ADAMTS6, PARD3B, OXR1,
MIMS2, RAB9B, ZC3H12C, IFT22, H2BW2, HOXC5, STC2, TMCO1, SRSF8, COA5, ICA1L, P2RX3, CCND2, SVIL, EBF1, BOC, RARB, LRRC39, LOC102724023, SLC39A5, TYRP1, NFKB1, SENP7, THSD4, APOA2,
ZNF583, KATNAL1, PPP1R3D, NMNAT1, ZNF540, GLRB, GTF2IRD2B, CFAP44, CCNG2, CALCOCO2, DZIP1, BBS5, CNTNAP5, TECRL, ABCC2, EPHA3, SYTL2, HOXA5, HOXA4, ULK2, ASTN1, CDK14, FAM114A2, CMKLR2, NNMT,
PTPRN2, LRRN3, PRICKLE2, PIERCE2, ASB8, NRP1, ANKRD6, KIF5B, TTC6, TIGD6, PLXNA2, AMER2, SLCO5A1, SCUBE3, CNTN6, FCHSD2, EDA2R, PARP6, MSANTD3-TMEFF1, RIMS1, DAZAP2, LRRC4C, TSPAN11, BRD10, FAM204A,
TPPP3, SLC18A1, PPP1R14C, RPS27L, AIM2, TMEM176A, CHMP5, CAMK4, ARHGEF28, TRH, THSD7A, CRYZL1, CDK15, CFAP91, BBS2, PKMYT1, AXDND1, SYT4, ZBED6, METTL24, RAPGEF4, SLC38A11, DCLK2, TPST1, KIAA1755,
LIX1, ANKRD36B, DNAH14, ERG, PDCD4, SPHK1, DAAM1, COL5A2, PROX1, AP3M2, WDR5B, LYPD1, WNT5A, TRPS1, DCT, DLC1, ATF6, TMEM232, LSAMP, DYRK3, GAS1, MYCBP2, IFT38, NTRK2, BIRC2,
ZNF528, PTCHD4, ULBP1, EYA4, AAGAB, PRSS2, ARB2A, SLC25A46, APPBP2, TENM2, PRKN, TTC3, CASQ2, HGSNAT, CRISPLD1, EML5, ZNF518B, DPY19L1, CD47, KLF3, CLXN, ARHGAP24, ACKR3, CCDC50, GAB2,
NRG1, ANKH, SDC2, HOXA3, RGS22, C5orf24, MEIS2, TERF2IP, IFRD1, MPZ, SUSD6, ANKRD20A1, KCNA2, PTN, MLLT3, CYP7B1, SNCA, SST, PDE8B, NDP, TMEFF2, GRIA3, IL6ST, C1QTNF7, OSR1,
CREG2, SLIT2, BTN3A1, CNTN4, CCDC121, ILDR2, SOX5, CPNE8, SAXO6, GDF7, FOXA2, PDE4D, CDON, KMT2E, NOX3, CLDN1, SLC35F4, CDH2, FNIP2, MSX1, GUCY1A1, ALK, FLRT3, FJX1, FAT4,
SCML1, CPLANE1, EBF3, TSHZ2, THSD1, CFAP92, CXCR4, NDN, MAP2K5, ZNF287, RFX2, IFI27, CCDC62, VASH1, B4GALT6, ZSWIM6, RAB23, ELAVL4, CNGA3, EDNRB, MARCHF11, PCSK2, GAP43, COL11A1, SMAP2,
GLI3, NOVA1, GOLIM4, FOXP2, FYCO1, AFF3, NSG2, ONECUT2, SLC1A2, TCTN1, MAPK10, ZNF333, LIX1L, SMYD2, LRTM1, F2R, TMEM200C, RORA, RRAGB, IFT172, SRGAP2, MAPT, MACROD2, PIH1D2, DAAM2,
TMEM263, GRK4, GPR17, FOXA1, BCO1, SFT2D3, RNF24, BHLHE22, ARL4C, RNF103-CHMP3, FZD1, TMEM170B, ZNF880, EFNB2, IFTAP, LMX1B, GGH, DHFR2, TNFRSF10D, HOXB1, LGALS8, SLC4A4, ADGRG6, DNAJC12, RAB32,
PLA2G12B, HOXB5, TMEM38B, PAX6, FOXK1, TDRD15, NBPF26, ADH1C, ZNF843, SMAD3, ALDH5A1, KLHDC10, HOXB6, RELN, CHL1, HOXA10, RBM20, DPYD, FKBP14, ADCYAP1, ZNF536, DIDO1, PLGLB1, TEAD1, ASXL3,
KIDINS220, DNAH6, RGMB, TENT5C, HOXB7, ALPK3

Down-regulated or lower (746):
A2ML1, AARS1, AASS, ABCF1, ABL1, ACOD1, ACOXL, ACTG1, ACTN3, ADA2, ADAR, ADD2, ADGRG2, ADGRG5, ADGRL1, ADRA2C, AFDN, AFMID, AGMAT, AGO2, AGTRAP, AHSP, AK4, AKIRIN1, ALDOC,
ALPG, AMT, ANKRD24, AP1B1, AP1M2, AP1S2, AP2M1, AP3D1, APEH, APELA, APOBEC3B, APOBEC3D, APOE, APRT, ARFGEF1, ARHGAP42, ARHGAP45, ARHGAP8, ARHGEF10, ARHGEF16, ARHGEF19, ARHGEF35, ARHGEF5, ARID3B, ASL,
ASMTL, ASS1, ATCAY, ATP8A2, ATXN7L1, AUTS2, AXL, B3GNT2, B3GNT7, BAHD1, BAIAP2L1, BAK1, BAZ2A, BCKDHA, BCL11A, BCL2L12, BCL6B, BCL9L, BCOR, BCR, BFAR, BIK, BNIPL, BOK, BPTF,
BST2, BUB1B-PAK6, C13orf42, C1D, C1GALT1, C1orf94, C6orf132, CABIN1, CABLES1, CACHD1, CACNA1H, CACNA2D1, CACNA2D2, CACNG7, CALN1, CALR, CAPN1, CARD11, CARMIL1, CARMIL2, CASP3, CBL, CCDC172, CCDC92B, CCKBR,
CCM2L, CCNC, CCNI, CD151, CD24, CD53, CDH15, CDH9, CDHR1, CDK18, CDK7, CDYL, CEBPZ, CECR2, CEP170B, CER1, CERS2, CERS4, CGN, CGNL1, CHST4, CHST9, CKMT1A, CKMT1B, CLDN10,
CLDN6, CLDN7, CLPTM1, CLSTN1, CLTCL1, CNMD, CNN2, CNOT12, CORO1B, CORO2A, CPZ, CR2, CRIPTO, CRIPTO3, CRYBG1, CRYBG2, CSMD2, CTNND1, CTSC, CTSV, CUZD1, CXADR, CYP26A1, CYP2S1, DAG1,
DAPK1, DAZAP1, DBNDD1, DCP2, DDR1, DDX25, DDX56, DENND1C, DES, DGKK, DHRS11, DLGAP3, DMKN, DMXL1, DNMT3B, DOCK2, DOCK5, DPEP3, DPPA3, DPPA4, DPYSL3, DSG2, DUSP16, DYNC1H1, DYSF,
EDEM2, EEF2, EFHD2, EIF2AK4, EIF4G1, EIF5AL1, EIF6, EMD, ENO2, EP300, EPHA1, EPHB4, EPHX3, ERBB2, ERVH48-1, ESRP1, ESRP2, ESYT1, ESYT2, ETV4, EXOC2, EZR, F11R, FAM124A, FAM131B,
FAM169A, FAM20A, FAR2, FASTKD4, FBLIM1, FERMT1, FEZF1, FGF13, FGF19, FGF4, FGFR1, FGFR4, FHDC1, FHIP1A, FKBP1B, FKBP4, FKBP8, FLII, FLNA, FLT1, FMNL1, FNBP1L, FNDC7, FOXA3, FOXH1,
FOXI3, FOXN3, FRAS1, FRAT2, FST, FUT1, FXYD5, FZD5, FZD7, FZR1, G3BP2, GABRB3, GABRQ, GALNT15, GALNT6, GARIN1B, GARIN5A, GBA2, GCN1, GCNT2, GDF3, GDPD2, GFPT2, GGA2, GJA1,
GJB7, GKN1, GLB1L3, GNPDA1, GNPTAB, GPC4, GPR143, GPR160, GPR176, GPRC5B, GPRIN2, GRAMD1A, GRB7, GRHL2, GRID2, GRIK5, GRM4, GRPR, GRTP1, GSDMD, GSTO2, GSTP1, GTF2E1, GTF3C1, GTPBP1,
GUCA1ANB-GUCA1A, H1-1, H4C15, HAPLN3, HAS3, HCK, HCN4, HDAC5, HERC2, HERC6, HES3, HESX1, HHLA1, HLA-DMA, HLA-DOA, HLA-DQB2, HMCN2, HOMER1, HOOK2, HRK, HS3ST5, HSD17B4, HSPA2, HSPA4, HSPB1,
HTR1A, HTR1D, HUWE1, HYOU1, ICA1, IDO1, IER2, IFNLR1, IGF2BP3, IGSF1, IGSF8, IGSF9B, IL27RA, ILRUN, INO80D, IQGAP1, IRX2, ISOC2, ITGA6, ITM2C, ITPK1, JADE1, JARID2, JMJD1C, JPH1,
JPH3, JPH4, JUP, KAT7, KCMF1, KCND2, KCNG3, KCNH8, KCNN2, KDF1, KDM4A, KDM4C, KDR, KIF1A, KIZ, KLF16, KLHDC7A, KLHL4, KLKB1, KNDC1, KRT18, KRT8, KRTAP11-1, KRTCAP3, KXD1,
L1TD1, LAD1, LAMTOR4, LARGE1, LARGE2, LARP1, LARS2, LCK, LDHD, LEFTY1, LEFTY2, LGR4, LHFPL3, LIMK1, LLGL2, LNX2, LOC112694756, LONP1, LPAR3, LPCAT1, LRAT, LRRC8A, LRRK1, LSR, LYN,
LZTS3, MACC1, MAD2L2, MAL2, MAN2A1, MAP3K21, MAP4K1, MAP7, MARS1, MARVELD2, MARVELD3, MAT1A, MATK, MCU, MDH1, MDH2, MDN1, MED14, MFGE8, MFHAS1, MGAT4C, MICB, MLST8, MMACHC, MMP15,
MMP24, MMP28, MMS19, MOCOS, MORC2, MRPS18A, MT1X, MTA3, MTCL1, MTMR12, MTOR, MYBBP1A, MYH10, MYO10, MYO1E, MYO5C, MYOZ3, NACC1, NANOG, NANOGP8, NANOS1, NCAPG, NCLN, NDUFAF7, NDUFS6,
NECTIN1, NECTIN2, NHERF1, NHSL3, NIPAL1, NKX1-2, NLGN4X, NLN, NLRP2, NMRK2, NPM3, NPR1, NPTX1, NQO2, NRAS, NRROS, OLFML2A, OLFML3, OPTC, OSBPL10, OVOL2, P2RX5, P3H2, PACSIN1, PADI3,
PAH, PAPLN, PAWR, PCBP1, PCDH1, PCDH11X, PCK2, PCNX2, PDE9A, PDGFA, PDK3, PDLIM1, PDPR, PDZD4, PELP1, PFN1, PGAM4, PGK1, PHC1, PHLPP1, PI4K2A, PIEZO1, PIK3R5, PIM2, PIP5KL1,
PIPOX, PKDCC, PKMYT1, PKN1, PLA2G2A, PLAAT3, PLAAT5, PLCB3, PLCXD1, PLD2, PLPP1, PLS3, PMAIP1, PODXL, POLR1G, POLR3G, POTEF, POU5F1, PPM1B, PPM1H, PPM1J, PPP1R1B, PRAG1, PRDM14, PRICKLE1,
PRKAR2B, PRKCI, PRKCQ, PRODH, PRR14L, PRRC2A, PRRC2B, PRSS8, PTAR1, PTBP3, PTK7, PTPN4, PTPRF, PWP2, PXDN, PYCARD, QSER1, RAB15, RAB19, RAB25, RAB34, RAB3B, RAB43, RABGAP1L, RAI1,
RARG, RASGEF1A, RBFOX3, RIMS4, RNF125, RNF167, RORA, RPAP1, RPL8, RPP25, RPS15, RPS6KA1, RRAS2, RYR1, S100A9, SACK1B, SACK1F, SACK1G, SACK1H, SALL1, SALL2, SALL3, SAMHD1, SAP18, SBK2,
SCG3, SCGB3A2, SCN4A, SCN5A, SCNN1A, SDC4, SEC14L5, SELENOW, SEMA3F, SEMA4A, SEMA6A, SEMA6B, SEMG1, SENP2, SEPHS1, SERPINB9, SEZ6L2, SFRP1, SFRP2, SH3BP4, SH3D19, SHKBP1, SIPA1L1, SIRT1, SLC12A8,
SLC16A1, SLC1A5, SLC24A4, SLC25A39, SLC25A5, SLC25A6, SLC27A6, SLC29A1, SLC2A14, SLC2A3, SLC30A3, SLC33A2, SLC35F2, SLC37A1, SLC38A2, SLC38A5, SLC39A1, SLC39A14, SLC44A1, SLC44A2, SLC4A11, SLC6A4, SLC6A6, SLC6A8, SLC7A3,
SLC8A2, SLX9, SMARCD2, SMIM10L2B, SMIM24, SMPDL3B, SNCB, SND1, SNRPN, SNTG2, SORL1, SP4, SPIN4, SPINDOC, SPINT1, SPINT2, SRMS, SSH3, ST6GAL1, STEAP2, STK35, SUPT6H, SWAP70, SYN3, SYT6,
TAFA4, TALDO1, TARS1, TBC1D16, TC2N, TCEA1, TCN2, TCOF1, TDRD12, TDRD5, TDRP, TEAD4, TENT5B, TERF1, TESC, TESK2, TESMIN, TFE3, TFRC, TGIF1, THY1, TJP2, TKT, TLCD1, TLE5,
TMEM102, TMEM125, TMEM132B, TMEM64, TMEM92, TMPRSS11E, TNFRSF12A, TNFRSF8, TNIK, TNNT1, TNRC6A, TP53I11, TPI1, TPST2, TRERF1, TRIM14, TRIM24, TRIM28, TRIM54, TRIML2, TRIP10, TRIP6, TRRAP, TSLIG3A, TSPAN17,
TSTD1, TTC9, TTLL12, TUBA1C, TUBA4A, TUNAR, TXLNG, TYRO3, UBE2G1, UBE2K, UBE2S, UBR4, UBR5, UCHL1, UGP2, UGT8, UNC13A, UNC13D, UNC45A, UPF1, URB1, USO1, USP32, USP44, USP9X,
VASH2, VASP, VCL, VIPR1, VIPR2, VPS18, VRTN, VSIG10, VSNL1, VWDE, WDPCP, WDR1, WDR46, WIPF3, WWC2, YARS1, YBX2, ZBTB24, ZDHHC22, ZDHHC23, ZFHX2, ZFP42, ZIC2, ZIC3, ZIK1,
ZMYM3, ZMYND8, ZNF121, ZNF134, ZNF217, ZNF367, ZNF398, ZNF483, ZNF488, ZNF589, ZNF649, ZNF66, ZNF687, ZNF732, ZNF770, ZNF772, ZNF814, ZNF850, ZNF860, ZSCAN10, ZYX

Set: GSE133087 1 V 0 METFORMIN HUMAN
Study: GSE133087
